Genes Changed In Blood From The 75 Wk Vs 40 Wk MJD84.2 Mice GSE108069
Mus musculus, Enrichr library HDSigDB Mouse 2021

Study: GSE108069
Set type: gene signatures collected for Huntington's disease research
Resource: https://www.hdinhd.org/

Genes (71):
Scg3 Gm5414 Casp12 Kcnh2 Adgrf1 Defb1 Mab21l4 Krt23 Ankk1 Slc26a7 Mobp Ptgds Muc21 Slc1a1 Crb2 Slc5a1 Btbd2 Plet1 H3c13 Hoxd4 Epn3 Tspan12 Phf2 Folr1 Chgb
Slc47a1 Cldn23 Ephb3 Hspb6 Gjc2 Elf3 Pitpnm2 Slc28a3 Pdlim4 Mal Efemp1 Trex2 Prss27 Klf13 Hey1 Fut9 Tmprss11f Krt13 Cysrt1 Trim55 Slc25a48 Prss22 Nucb1 Frk Pacsin1
Ptpa Ccn3 Pkd1l1 Slc5a8 Upk1b Psca Mal2 Muc4 Sowahb Emp1 Calml3 Krt19 Calcoco1 Tmem125 Plpp1 Slc6a14 Tm4sf1 Il33 Anxa11 Serpinb11 Cd4
